Mehp 20393 rat GSE4514 sample 3578
Rattus norvegicus, Enrichr library Drug Perturbations from GEO

Study: GSE4514
Set type: genes differentially expressed after treatment with a drug or compound
Resource: http://www.ncbi.nlm.nih.gov/geo/

Up-regulated or higher (293):
Aard, Actb, Actg1, Actr2, Aldh1a1, Aldoa, Amd1, Amotl2, Ankrd28, Ap2b1, App, Appbp2, Asxl2, Atp1b1, Atp5f1a, Atp5mc3, Atxn2, Atxn7l3b, B3galnt1, Baz1a, Bbx, Cacul1, Cage1, Cap1, Cbl,
Ccar1, Ccn1, Ccn2, Ccnd2, Cdc42, Cdc73, Cdk19, Cfl1, Cirbp, Clcn3, Cldn11, Cltc, Cmas, Cmtm2a, Cnot1, Col1a2, Col3a1, Copg2, Cpd, Csde1, Ctnnb1, Cxcl1, Cycs, Cyp17a1, Cyp1b1,
Dab2, Dcaf6, Ddah1, Ddx3x, Ddx5, Ddx6, Dedd, Desi2, Dhx15, Dhx36, Dnajb9, Drc3, Dstn, Eef1a1, Efcab14, Egr1, Eif2s1, Eif4a1, Eif4ebp2, Eif5, Elavl1, Eno1, Eprs1, Erh, Errfi1,
Espn, Evi5, F11r, Fabp5, Fabp9, Fam216a, Fbxo3, Fdx1, Foxn2, Fus, Fyttd1, Gapdh, Gda, Ggact, Ggnbp2, Gja1, Glcci1, Glul, Gsta1, Gstp1, Hadhb, Hectd1, Hmgcs2, Hnrnpa2b1, Hnrnpk,
Hnrnpu, Hsp90aa1, Hspa8, Hyls1, Ier3, Igf1, Impa1, Inha, Iqub, Irf2bp2, Itgb1, Iws1, Kctd14, Kdm6b, Khsrp, Kpna4, Kras, Laptm4a, Eef1a1l2, LOC100360174, LOC100910573, Ube3al1, LOC103694174, LOC257642, C17h6orf62-ps1,
Rnf130, Rpl37a-ps12, Rbbp4, Pja1, Rps2-ps42, Lrrc58, Man2a1, Map3k1, Map3k12, Mark3, Mat2a, Mbtd1, Mcl1, Mdc1, Mdm4, Med26, Mef2c, Mfap3, Mgp, Mis18a, Mphosph8, Mpzl2, Mrfap1, mt-Co1, mt-Co2,
mt-Cytb, mt-Nd1, mt-Nd2, mt-Nd3, Mtcl2, Mtg2, Mtmr9, Mycbp2, Myl12a, Nab1, Nedd4, Nfat5, Nfkbia, Nipbl, Nr4a1, Nsa2, Nucleolin, Oaz1, Ociad1, Oxr1, Pabpn1, Papola, Pcgf5, Pcmtd2, Pdap1,
Pde4dip, Pdia3, Pebp1, Pfdn6, Phip, Plppr4, Pou2f1, Ppp1cc, Ppp4c, Prnp, Psap, Psat1, Psma1, Psmb7, Psmd6, Ptges3, Ptp4a1, Ptpa, Pwwp3b, Qki, Rab14, Rala, Ran, Rap1b, Rasal2,
Rb1cc1, Rbm25, Rbm3, Rbm5, Rchy1, Reep1, Rev3l, Rfc1, Bltp2, Cracd, C9orf72, Rpl18a, Rpl8, Rps16, Rps20, Rps23, Rps26, Rps3a, Rps4x, Rps6, S100pbp, Sap130, Sdc4, Selenop, Sema3c,
Serbp1, Serp1, Sertad2, Set, Sf3b1, Slc19a2, Slc25a5, Slc38a2, Slc3a2, Slf2, Snrpb, Snrpel1, Snx27, Sp1, Spcs3, Srrm2, Srsf5, Stag3, Strn3, Stt3b, Svs5, Swi5, Syne2, Tacc1, Tbp,
Tbpl1, Tceal9, Tcf4, Tcp1, Tdrp, Thap4, Tmsb4x, Tob1, Tomm70, Tor1aip1, Tpt1, Tram1, Trio, Tsc22d2, Tsga10, Fam98a, Tsn, Tsx, Tuba1c, U2af1, Uba6, Ubb, Ubc, Ube2g1, Ubn2,
Usp1, Usp2, Vcl, Vdac2, Washc3, Wasl, Xbp1, Yipf5, Ywhae, Ywhah, Zc3h15, Zdhhc20, Zfand6, Zfp280b, Zfp451, Zfp91, ZH16, Zfp318

Down-regulated or lower (307):
Abhd17a, Acyp1, Adam2, Aimp1, Aldh1a2, Alkbh3, Anapc13, Anapc5, Ankrd10, Anp32b, Ap1m1, Arfgap3, Art3, Asrgl1, Atp5f1b, Atp5f1c, Atp5f1e, Atp5mc1, Atp5mf, Atp5pb, Atp5pf, Atp6v1d, Atp6v1g1, B9d1, Bsg,
Btbd1, Calm2, Ccdc136, Cchcr1, Ccnk, Cct4, Cct5, Cd59b, Cep85, Cetn4, Cfap184, Cfap36, Chchd10, Chchd2, Cherp, Chst1, Churc1, Cic, Cisd1, Cks2, Clu, Cog6, Commd3, Coprs, Cox6a1,
Cox6b2, Cox6c, Cox7a2, Cpt1b, Crisp2, Cry1, Csnk2b, Cst3, Cul1, Cwc15, Cyct, Dap3, Ddost, Ddx1, Ddx25, Ddx39a, Ddx39b, Diablo, Dmrtc1c1, Dnaaf1, Dnaja1, Dnpep, Dynlrb2, Edf1, Eef1g,
Eif1b, Eif4g3, Elob, Elof1, Enkd1, Ergic3, Fam229b, Fau, Fbl, Fbxw5, Fdps, Gabarap, Gkap1, Gmcl1, Gpx4, Gstm5, Gtf2a2, Gtf2e2, H2az1, Hagh, HBA1, Hbb-b1, Hdgf, Hdgfl1, Hexa,
Higd2a, Hint1, Hirip3, Hnrnpa0, Hnrnpc, Hnrnpl, Hsp90b1, Hspa2, Hspa5, Idi1, Ift20, Ift43, Igfbp7, Il3ra, Ilf2, Ipo4, Itgb3bp, Jpt1, Kcmf1, Lancl1, Ldhal6b, LOC100360491, LOC100362049, LOC100363351, LOC100363838,
Bbip1, LOC363306, C4h2orf81, LOC501091, LOC501476, Cfap300, Ndufs6, H2az2, Lrrc46, Lrrc51, Lsm2, Luc7l2, Lztfl1, Manf, Marcksl1, Mbd3, Mcm9, Mea1, Meig1, Mfn2, Coxfa4l3, Cfap418, C11h3orf38, Morn5, Mrpl20,
Mrpl27, Mrpl39, Mrpl55, Mt1a, Pwwp3a, Myef2, Naca, Naxe, Ndufa1, Ndufa11, Ndufa12, Ndufa2, Ndufa3, Ndufab1, Ndufaf3, Ndufb4, Ndufb5, Ndufc1, Ndufs2, Ndufv2, Nktr, Nop10, Npc2, Npm1, Nsd2,
Nup133, Pcbp2, Pcgf6, Pdcd2l, Pdcd5, Pfdn4, Pfdn5, Phf7, Phkg2, Phospho2, Pigp, Pigx, Plaat5, Polr2k, Ppa1, Ppp1r35, Ppp1r36, Ppp3r2, Prdx4, Psma6, Psmb4, Ptma, Ptpmt1, Pttg1, Puf60,
Rab2a, Rabac1, Rabl2, Rack1, Rcn2, Resp18, Rtraf, Tmbim7, Arhgap20l1, Cabcoco1, C8h15orf61, Cfap161, Adissp, Spmip6, Rbbp4l1, C8h11orf71, Lypd10, C20h6orf89, Riiad1, Rnaseh2a, Rnf10, Ropn1l, Rpl14, Rpl23a, Rpl24,
Rpl26, Rpl27, Rpl27a, Rpl29, Rpl37, Rpl38, Rpl39l1, Rpl4, Rpl5, Rplp0, Rplp1, Rpn2, Rps10, Rps18, Rps21, Rps24, Rps25, Rps27, Rps27a, Rps28, Rps5, Rps9, Sarnp, Sccpdh, Sdf2l1,
Sdha, Sec61a2, Sec61g, Sem1, Serf1, Sf3a3, Sfr1, Shbg, Skp1, Smc3, Snrpd2, Snrpd3, Snrpg, Snx2, Sod1, Spa17, Spint2, Srp14, Srp9, Ssx2ip, Stx18, Supt5h, Sycp2, Taf7l, Taf9,
Tbcb, Tcea2, Tcfl5, Tcp11, Tecr, Tekt1, Tex101, Thoc7, Thop1, Timm13, Timm8b, Tmbim4, Tmem234, Tmsb10, Tomm22, Trmt112, Tsg101, Txnip, Ube2j2, Ube2l3, Uchl5, Uqcc2, Uqcr10, Uqcrfs1, Vamp3,
Vapa, Wdr54, Wdr77, Ybx3, Yjefn3, Znhit1, Znhit2
